Organism: Homo sapiens
Source: Enrichr library LINCS L1000 Chem Pert Consensus Sigs
Set type: genes differentially expressed after treatment with a drug or compound
Resource: https://maayanlab.cloud/sigcom-lincs/#/Download

Up-regulated or higher (243):
CD58, SRPX, EVI2A, TXNIP, GCLM, SDC2, ARHGAP22, CALB2, PSMA3, OSBPL8, TMEM168, PCP4, CSGALNACT1, NREP, EMID1, DEPTOR, MAP7, ITGAE, PSMD10, LSM8, ATP6V1D, CD59, PPP2R3C, GLRX, SUMO3,
PLEKHM1, CYBA, PYCARD, BSG, QPCT, PSMA2, CHGB, CTSK, AGPAT5, CYB5R4, MNAT1, EXT1, PEX2, AP1S1, TSPAN13, DEPP1, RAD1, LILRA4, AKR1C2, NAMPT, LSM6, MAD2L1, PIN1, ALG13, PPP1R3C,
PSMB9, RIN2, PERP, AMIGO2, AURKB, MARCKSL1, IKBKE, TXNDC9, CCNE2, ISCA1, PLAC8, TFF1, MBOAT7, HMOX1, VIM, ENC1, PRDX2, LGALS3, UCHL3, SSBP1, AOPEP, PLP2, ZNF124, MYB, CNIH1,
FAR2, XYLT1, AASDHPPT, EIF1AX, CCNC, CDK17, CD9, TFRC, ST6GALNAC5, CSK, SLC38A1, AHR, B4GALT6, CKLF, MPC2, NID2, CETN2, RAB9A, COA1, SMIM8, CCNG2, CNN2, COMMD8, CHIC2, ADI1,
TSPAN6, MREG, GAS1, GOLT1B, PLP1, FN1, RPA3, CEMIP, NPTX2, PCLAF, LY6E, NDUFB6, STC1, GREM1, VCAM1, PROM1, ATF1, HMGN3, VRK2, LSP1, ITGB3BP, TMEM123, TMEM126B, DOCK4, ATP5MG,
COPE, SUB1, ATOX1, NDUFB7, EAF2, CXCL12, LGALS1, MYCL, TMBIM4, DUSP11, ADAM28, ITM2C, SELENOF, HLA-DQB1, LSM4, MSMO1, HLA-F, HSPA14, COXFA4, MMP3, COL10A1, SNX7, RSL24D1, DLC1, BCAP29,
TIMM9, SNCA, DNAJC12, NDUFB2, PECR, PCSK1, HPGDS, PSMB3, PDGFC, DHRS2, GTPBP8, CTSD, HOXA5, PFDN4, CAPZA2, SDC1, ANGPT1, THBS1, MUC5B, STAR, CPNE3, E2F2, PLXNC1, TMEM158, RPS5,
TF, RAP2A, SLC30A1, ACP5, ABCD3, LIPA, FXYD5, LY96, LAMP5, IPO13, P2RX5, METRN, HOXC6, PHTF2, AKR1C3, TNNT1, SLC25A46, ATP5F1C, BIRC2, CD52, THBS2, MDFIC, AHSP, TMEM267, BPIFA1,
SHB, KCTD12, NOX1, CA12, TRH, MLLT3, DLK1, RGS13, XPO7, RTN2, PLK1, SKAP2, MSMB, TPRKB, DCK, DMAC2L, FST, PSMC6, EPHA3, KYNU, PSMA4, PTK2B, TAF9B, ASS1, PLCB1,
MCUB, COMMD10, SLC38A2, DSE, LTB, MMP1, FASTKD3, TGFBI, CKS2, MBP, TMEM70, ZNF277, DCTN3, APIP, DAB2, HS2ST1, SLC16A6, TMEM14B

Down-regulated or lower (241):
ACKR3, ADCY9, ADGRE5, AGPS, AK4, AKAP1, AKAP12, AKR1B10, ALDH1A1, ALDH1A3, ANKRD17, ANO1, ANXA3, APBA2, APOB, AQP3, ARG1, ARL8B, ATF3, ATP5F1B, ATRN, AZU1, BAMBI, BMP2, BPHL,
C4BPA, CAPN2, CBS, CCDC92, CCL4, CCNA1, CD81, CD93, CDH1, CDK5RAP3, CDS2, CEACAM6, CES2, CIAO3, CKB, COCH, COL6A1, CPS1, CRELD2, CRISP3, CSAD, CST7, CTSG, CTTN, CX3CR1,
CXCL2, CXCL3, CXCL8, CYBRD1, DEFB1, DENND2D, DENND5A, DGKD, DGLUCY, DHRS3, DMBT1, DNAJA3, DNAJB2, DUSP3, EFNB2, ELANE, ENAH, ENO2, EPHX1, ESF1, EZR, F13A1, FCER1G, FGFR1, FLG,
FOLR1, FOSB, GATM, GBP1, GDF15, GDPD5, GEM, GNA11, GOLGA8A, GOLGA8H, GOLM1, GPC3, GPC4, GPRC5B, GSDME, HBB, HBEGF, HDAC6, HMBOX1, HMGCS2, HOMER2, HSP90AA1, IDE, IDH3B, IDO1,
IFI44L, IGF2BP3, IGF2R, IGFBP2, IGFBP5, IRS2, ITIH3, ITPRID2, JADE1, JUND, KANK1, KANK2, KDM5B, KDM5D, KIF13B, KIF14, KLC1, KLF4, KLHL21, KRT17, LAMP1, LAPTM4B, LBH, LGR5, LIMCH1,
LONP1, LUC7L3, LYST, MAL, MAOA, MLEC, MLH1, MNDA, MPPED2, MS4A3, MSX1, MTA1, MXRA5, MYO5C, NACC2, NCOA1, NID1, NINL, NRN1, NRXN3, OXSR1, P4HB, PAN2, PBLD, PCDH9,
PCSK5, PCYOX1L, PDGFA, PER1, PFKP, PGAM1, PGGHG, PIGB, PLBD1, PLPP1, PNMA2, PPARG, PPFIBP2, PRKCZ, PRTN3, PRUNE2, PTCH1, PTN, PTPRA, RAI14, RAP1GAP, RASSF2, RBCK1, RBM6, RBPMS,
RCAN1, REG1A, RGS5, RIPK2, RNASE2, RNF167, RPS4Y1, RRAGD, SCGB2A2, SEMA6A, SERHL2, SERPINA1, SERPINB6, SERPINB9, SETD5, SFTPB, SIDT2, SKAP1, SLC27A3, SLC2A3, SLC4A4, SLC75A1, SORBS2, SORBS3, SPAG5,
SPARCL1, SPEN, SRRM1, SRSF4, STK25, SULT1A1, SULT1C2, SYBU, TATDN2, TBX3, TCTN1, TEK, TLK2, TLR4, TMC5, TNFAIP2, TNFSF10, TNIK, TRPV1, TSC22D2, TSPAN8, TUBB2B, TWIST1, UBR4, UBR7,
UCKL1, UGT2B28, UNC13B, VAT1, VEGFA, VPS16, VPS8, WFDC2, WSB2, YTHDF1, ZEB2, ZFHX4, ZIC1, ZNF512B, ZW10, ZZEF1

Gene set: Guvacine
